Organism: Homo sapiens
Source: Enrichr library Sciplex Drug Perturbation Signatures 2025
Set type: genes differentially expressed after treatment with a drug or compound
Resource: https://jaspar.elixir.no/

Up-regulated or higher (500):
SAR1A ARHGAP11A NOLC1 CMIP RBPMS SIN3A RPS5 GNPTAB CTNNB1 BUD23 SFT2D2 AGR2 UBL4A RPSA SUMF1 ARHGAP11B DLG1 NF1 NUCKS1 ATP2B1 TAF1B GPC6 GSK3B MAGT1 TPR
ANXA1 RPL27 SRP54 UBE2E1 MKI67 ATP6V0A1 INO80 EIF5AL1 DDX6 PRAG1 PDIA6 OSBPL3 MAP7 YWHAB FGFR4 CENPE AP2B1 WDFY1 IPO9 DPP9 GPAA1 TPM2 NEDD4L MAP4K4 KIF4A
PRR11 PBX3 NXPE3 KDELR1 TKT LOC112694756 SNX13 MRPS25 CD59 RNF213 HACD2 SLC12A2 SBNO1 KPNA6 ARHGDIA COX8A RPL29 SIVA1 KIF18B S100A10 EMP3 DIAPH2 SPTBN1 TIMM13 PAIP1
SERINC1 SDC1 RBM19 ACTN4 SLC7A1 H1-3 CENPO TMSB10 PVR AFG2A ZMYND8 ENO1 DCAF7 FKBP10 BCL7C PAXBP1 CEACAM6 RPS23 USP47 SLC3A2 ITM2B PPARG CENPI ACTG1 PDE6D
RPLP1 COX4I1 BCLAF1 P3H1 PTPRA KCTD1 PROC GOLGA2 TBX18 PBX1 CEBPZ POTEF UGDH MARCHF6 BRCA1 CTBP2 EFTUD2 POLA2 HSP90B1 LGR4 GAPDH THADA NUCB1 SLC38A1 MTHFD1
HJURP TPD52L1 SNRPA HEATR1 SUMO2 SKAP2 SUPT4H1 SCRN1 ABR CNTNAP3 PTGES3 TSR1 MOSMO VPS72 NUP93 ASPM EEF1D GUSB UBE2E3 CUEDC1 ROCK2 HSP90AA1 BRIP1 BAZ1B PLEC
HDLBP ZNF827 FARP2 UBC TBC1D5 EGLN1 TXNRD1 QKI MYH14 GTF3C1 FAM13B HNRNPUL1 AHNAK CPLX2 TMPO AGPS UBR4 KLHDC10 TUBB HNRNPLL FOXM1 DPY19L1 DNA2 PNPT1 CDK12
KRT7 PRSS23 KTN1 APLP2 TNPO3 SNRPB RCN1 RHEB BSG LNPEP MPZL1 EIF4G2 KIF21A SLC52A2 KRT18 PRDX5 KIF14 MLLT10 CAVIN1 SIPA1L3 CLEC16A NOTCH2 TPX2 LIMCH1 NCAPD2
GIGYF2 URI1 SPATA20 NRCAM HSPD1 SERPINH1 KNTC1 MBOAT7 RBBP7 TAGLN2 UGGT1 MGST1 SCAF1 SELENOI DEK SSR3 RPL27A USP24 NFYC LIMS1 TK1 BRI3BP FTL SEMA3C MAP2K2
SRGN RLF DNAJC1 CCNY ATL3 CALR AKR1C2 RAD51B RPS16 MYO1E SRSF3 ATP5F1E GPATCH8 NUP153 SH3D19 ERGIC2 EMC10 OS9 CHCHD3 RYBP BRWD3 KPNB1 MCMBP SNX29 STRBP
VDAC1 IMMT SMYD3 RPS6 SUCLG2 CACNA2D1 TASP1 SASH1 TTC13 LAMP2 YAF2 MTRFR PLOD2 P3H4 NUP85 TSPAN15 SEC31A ANXA2 KIF11 HDAC4 BBX TIAL1 ATAD2 PCDH9 DIAPH3
SRSF7 HUWE1 RPS19 CLASP2 FCHO2 GTF2IRD1 TYW1B STT3B COX6A1 BFAR CNNM1 PDXK DSPP COX15 DHDDS SSX2IP LETMD1 GNB1 SCAMP1 PIK3C2A RSL24D1 ECE1 CSGALNACT1 ANLN NR3C1
RPLP2 MAML3 USP7 PSMD11 RPL10A CHD6 RPS27A CNTLN FANCM PDE4B DNM2 YIF1B RPL37A TTLL10 TXN2 ZNRF3 IGSF11 RPL35 SCARA5 RPS12 MED14 HMGA1 PHB1 INPP4B EIF3B
PDLIM5 OSGIN2 TPM3 MZT2B PKN2 SLC7A11 MEGF9 ARL6IP1 IKBIP STRN3 IQGAP1 HACD3 POU2F1 SIL1 WDR82 FADS2 OLA1 CELSR1 EEF2 LRRFIP1 SSRP1 FLNA SMAD3 NFATC3 SUGP2
CENPK MEF2A XPO6 WDHD1 CLU RPL36 CADPS2 CNOT4 ASF1B UBE2G1 COL18A1 UBR5 FBXO16 GTPBP4 DIAPH1 SPTAN1 REPS1 DDX56 RSF1 ORC3 PCYOX1 SARS2 CCT5 INTS1 POLK
VPS35 HSPA5 IGF1R LMAN2 BLOC1S1 ADRM1 SLC38A6 RPS3 IGF2R TM9SF2 CADM1 CALU KPNA2 CASK SMC4 GOLPH3L JAK1 PLEKHH2 CUL3 S100A11 TOM1L1 CDKL5 PTMA MLEC PRC1
LAMB1 RNF19A HERC2 ACACA ACBD6 TAC4 TNS3 CEP128 TSC22D1 BIRC5 HNRNPA2B1 TRAPPC8 SOX6 PABPC1 CLSPN ANO6 RBMX PDZD8 NME1 PLEKHB2 IPO7 DSG2 PHACTR4 SUPT16H PTPRJ
TPI1 TOP2A LEPROT RAB10 MYPOP PSMD2 GRID1 PLEKHA5 CAPZA1 HOMER2 LDHB XRCC5 LSG1 TM7SF3 CBR1 YIPF5 AKT3 CCND1 FTH1 ATP5F1B INTS7 WAPL ADCY8 MFHAS1 CSE1L
SEC62 RPS4X GPX2 MED13L LBR LYN RPL23A FAM13A FLNB PRKDC ALDH1A1 UBTF LRIF1 AURKA DKK1 TSPAN14 RTN3 ITGA6 VKORC1L1 SKA2 PARN ABHD18 AKR1C3 POLA1 CCT3
TOMM7 TAX1BP1 OCIAD1 DST SOX9 HMGA2 OGT AP2S1 KRT81 MYCBP2 LDLR EP400 CHD4 RBM15 PLP2 KIF18A PRIM2 MASTL CENPF MEIS2 NOL8 AFTPH PRKRIP1 RPL18 TFRC

Down-regulated or lower (499):
ITGB4 SHLD2 GPCPD1 ZMYM2 WDR73 PPP2R5E BCAS1 CCNI SLC22A23 CLIP4 TRIM28 TRPC1 ESF1 LRMDA MDN1 HGSNAT EMP1 MRRF NECTIN3 SYNE2 SLC35B4 CAMKMT CNTN1 MORF4L2 NR1D2
FZR1 MYO1D SMAD2 CA12 STK24 LPGAT1 ASCC3 SRSF11 AFF1 NPAS2 UTRN DIP2B MAP3K2 R3HDM1 ANKRD28 ADCY9 NT5C2 NOSTRIN NFE2L2 NCOA2 ASAP1 COL4A3 KLF6 SEC24D PTPRK
MORF4L1 ABCC3 HSPA8 R3HDM2 SETBP1 MTFMT PRKCQ SPPL3 DNAH14 EIF4B PLD3 ABI1 IGBP1 NRG1 PLCB1 KIF13A FAM161A MAGI3 MON2 AKR1B10 MUC5B MAP2K5 BCAS3 PCNX1 MYO9A
ZNF346 HMGXB3 GFPT1 N4BP2L2 TRUB2 TPM1 UBE2H TANC2 FNDC3B SARAF ERBIN SEPTIN7 PIKFYVE SLC25A16 FRMD5 PLEKHM3 EEIG1 CAMK1D DYM MPPE1 GPRIN3 TMTC2 WAC SIK3 TMEM135
CRLF3 NAA25 LARP4B HIP1 CARNMT1 HDAC8 SEC11A PTPRM AACS TCF12 BICC1 ZSWIM6 TFPI RBM39 CFH DOCK11 CDC42BPA RARRES1 MAP4K5 CAPN2 EIF1 ADAM10 RUSC2 CEP85L LUC7L
CAMK2G RNF43 TGFB2 GNAQ TTC19 DAG1 SMC1A OPA3 SLC20A2 ZBTB20 FAM91A1 TP63 NAMPT TEAD1 LLGL2 ZCCHC7 ASH1L CTNNBL1 DGKD RNASE12 PEAK1 DHX37 XPR1 PTGR1 TAOK3
VPS8 BAZ2B ATRN RHPN2 ROBO1 RILPL1 GALM DAPK1 AKR1B1 ATOSA TTC6 HIBADH VPS53 JARID2 SLTM CD55 CUX1 MBD5 MEF2D FUS BRAF CRK ATXN3 NEDD9 MED13
ERRFI1 STK39 FGA SGPP1 SNAP29 OGA RPS6KA3 ADNP TBXAS1 ERN1 RNF170 PLCB4 DCAF1 RNASE1 TATDN1 PDE4D MBNL1 SHLD1 NINL APP ARIH1 SON PHACTR2 PDE8A MGAT5
ERC1 DSCAM CHMP1A PAN3 PCDHB16 YAP1 HSPA9 PCED1B RCOR3 DENND4A TUT4 SHANK2 ERMP1 RIN2 TALDO1 YIPF4 NFIA AKAP8L ZNF638 ABTB3 WWTR1 RASA2 EIF2AK2 PHYKPL RARS1
DENND11 PATJ IL18 LTBP1 WDFY3 SCFD1 CLIP2 FAM107B ELOF1 ITGA3 YARS1 PLIN3 RABGAP1 AHI1 CYB5B STX8 KLHL23 TBC1D8 PMEPA1 AKAP13 EXT1 GRAMD1A NPEPPS NVL CACNA1D
TNRC6B PARD3B ANKRD17 PDE10A USP36 PLPP1 FA2H CNTNAP3B LPP STAT3 SEPTIN6 NLGN4Y PIGB QRICH1 EXOC6 TENT2 CTSD EHBP1 ETV6 RACK1 PIAS2 SPIDR KANSL1 THSD4 PIBF1
PSD3 GULP1 ENSA ECI1 MCU PTPN3 ARHGAP26 ARL15 OPHN1 IL1R1 LINGO2 ARF4 RSL1D1 TTC28 ANK3 SQSTM1 CHGB RBM47 GOLPH3 MRTFA AK1 LRRFIP2 TACC2 FBXW11 KPNA4
LARP4 EFNA5 DNAJC7 MEGF8 ALCAM S100A6 MLLT6 MICU1 PYGB ZNF609 SMG7 SMURF1 XIAP PTPRS CSTPP1 NCOR1 DUSP4 ELL2 SIDT1 IGFBP4 EVA1C CNNM2 VDAC2 RHOF GPR135
HIF1A LUC7L3 UBB EFCAB14 HELZ DHX36 MARCHF7 ABCC1 ARHGAP12 EIF2S2 TUBGCP5 COPA FNDC3A RAPH1 GGA2 UEVLD TMEM248 EEA1 RBFOX3 ANAPC5 PGPEP1 PLAUR CREBBP NPC1 DCAF10
SLC38A9 NOP58 PLA2G4A AOPEP WDR35 SRGAP1 DUSP5 FEZ2 TACC1 ARHGEF2 GOLGB1 MKLN1 ZNF207 AAK1 CYP24A1 ATXN1 VPS54 EIF3A WDFY2 CCDC146 SYNRG RPTOR ABL2 EIF4A1 LNX1
TULP4 ATL2 FOSL1 PTCD3 HGD TASOR2 SYT1 CBR4 ALDH2 TMOD3 PTP4A2 DOCK5 TBL1XR1 ARFGEF2 PIR ZNF397 POLR1A EXOC6B DNAJC5 WWOX PTP4A1 TNFRSF10B DSTN LSM14A TBCK
RHOA CDR2 ARMH3 PER2 SLC17A5 ABCC2 TP53 ANKRD44 PI4KA DENND4C PAPPA CBFA2T2 ARPP19 NSD2 CRTC3 ANXA4 SERF2 RICTOR NFAT5 ATXN2 PSME4 SINHCAF DLGAP4 USP8 RRM2B
LRBA KIFC3 MLXIP SEPTIN9 CCNT2 BPTF CNPY2 AP3M1 DNMBP IQGAP2 PARP4 JMJD1C EPB41 FGFR1 TGFBR3 DNAAF9 KDM7A MAP4K3 KYNU CNKSR3 METTL16 BMPR1B GBE1 WDR59 FILIP1
LMTK2 PACS1 CGGBP1 ZNF652 NBAS IGF2BP2 TBC1D32 SERINC5 YWHAG FNBP4 NCKAP1 FHIT SERPINE1 ARHGAP5 PRRC2B AFF4 LGALS12 ARHGEF28 TRIO NEDD4 HNF1A PLA2R1 DOCK4 RPL5 CTNNAL1
UNK MITF FAM133B RAD54L2 TRAF3 VTI1A AP2A2 ZFP36L1 ST3GAL2 GNB5 FMNL2 KLHL22 PCNX2 RIC8B EPS8 ZFAND6 GLIS3 RFX2 THSD7A POLR2A ATE1 WDR72 MDM2 FRMD3

Gene list: A549 RG108 1ΜM 24H
